# CPC013 A375 6H-BRD-K61175124-10.0

Organism: Homo sapiens
Source: Enrichr library LINCS L1000 Chem Pert
Set type: genes differentially expressed after treatment with a drug or compound
Resource: https://clue.io/

Up-regulated or higher (73):
CDHR1, GYS1, CCL25, BRD3OS, ZNHIT6, ZNHIT2, XK, CCHCR1, MELK, ARHGEF3, DNAH9, JUN, KIF5C, GRID2, ZNF783, MNAT1, CEP97, REX1BD, ELAVL1, CCDC22, CEP76, ACTL7A, CTSL, GABBR1, ASAP2,
ERLIN1, ADH5, MAIP1, CBLL1, PCDH7, THAP11, CDH3, DRD2, HSD17B11, CFH, LSM14A, CCND2, EIF2B3, TLE6, RPA2, DAZAP2, CAPN10, ARMCX6, ZNHIT3, GNA11, IL16, EMX1, HLF, MARS1, FBXO9,
DCAF10, BNC2, LEPR, ZNF787, RRAGA, C2CD5, CCND1, RRP1B, ADCYAP1, PTK2B, ASPN, IL27RA, ZNF79, DPM2, ASRGL1, BAX, AP3S2, P4HA2, SMNDC1, DPF2, WASHC3, EI24, KLF3-AS1

Down-regulated or lower (29):
- AMZ2 (archaelysin family metallopeptidase 2)
- COCH (cochlin)
- CCNL2 (cyclin L2)
- CASP6 (caspase 6)
- ADAM17 (ADAM metallopeptidase domain 17)
- ASCL1 (achaete-scute family bHLH transcription factor 1)
- FAM120A (family with sequence similarity 120 member A)
- GNG13 (G protein subunit gamma 13)
- LGI1 (leucine rich glioma inactivated 1)
- CRLF1 (cytokine receptor like factor 1)
- TBX10 (T-box transcription factor 10)
- ADAP1 (ArfGAP with dual PH domains 1)
- CUL3 (cullin 3)
- AK2 (adenylate kinase 2)
- ACSL5 (acyl-CoA synthetase long chain family member 5)
- AMN (amnion associated transmembrane protein)
- DRD1 (dopamine receptor D1)
- NUP188 (nucleoporin 188)
- BAHCC1 (BAH domain and coiled-coil containing 1)
- ZNF83 (zinc finger protein 83)
- PSIP1 (PC4 and SRSF1 interacting protein 1)
- B3GALT2 (beta-1,3-galactosyltransferase 2)
- DYRK1B (dual specificity tyrosine phosphorylation regulated kinase 1B)
- CTAG2 (cancer/testis antigen 2)
- NUDT7 (nudix hydrolase 7)
- PLEKHH3 (pleckstrin homology, MyTH4 and FERM domain containing H3)
- ATF7IP (activating transcription factor 7 interacting protein)
- COPZ1 (coat protein complex I subunit zeta 1)
- PRL (prolactin)
